CRCGN008_HEPG2_24H:K11
Homo sapiens, Harmonizome dataset Carcinogenome Chemical Perturbation Carcinogenicity Signatures

vorinostat 1.25 um perturbation at 24 h in HEPG2 (Carcinogenome)

Set type: small molecule perturbation
Association: gene-small molecule perturbation associations by differential expression of gene following small molecule perturbation
Measurement: gene expression by L1000 assay

Increased expression (343):
UBE2L6, CBR1, FOXO4, DNM1, ALDOC, ST3GAL5, CEBPZ, MLLT11, POLD4, SKIC2, H2BC12, LGMN, TAC4, NPDC1, PRKCD, USP6NL, HMG20B, STIMATE, MYC, SNAP25, RPA3, CORO1A, UBQLN2, NUCB2, ABHD6,
INTS3, CCL2, ABHD4, TRAPPC6A, MVP, EGR1, DUSP6, NFIL3, TMEM50A, CDPF1, BNIP3L, STX1A, BACE2, VPS28, TBPL1, PPARG, DFFA, VAT1, E2F2, STUB1, TWF2, IER3, PLS1, CARMIL1, ANO10,
SYT1, LRP10, TIMP2, ARFIP2, NUDT9, IRS1, IGF1R, PSMB8, SGMS1, YTHDF1, DENND2D, APBB2, ADAM10, STXBP1, ID2, PRCP, RPS6KA1, PTPN12, RAC2, AMDHD2, RBKS, EPN2, MINDY1, HLA-DRA, HSD17B11,
NIT1, TCEA2, HTRA1, RSU1, CYCS, PAOX, RAP2A, KIF3A, KDM5A, GFOD1, SNCG, SLC25A44, H2AC6, MTCH1, ZMIZ1, TM4SF20, INPP1, TXNRD1, KIF5C, GNA15, PFKFB3, MMP2, DRAP1, SGCE, BPHL,
AMPD2, ASMTL, SCIN, FAT1, CCND3, ABCB6, ELOVL6, TWNK, TMEM160, CHRDL1, WBP1L, P4HA2, CSTF2, PECR, CREG1, RTN2, HLA-E, HIF1A, TMEM14A, NDRG1, SLC67A1, ZDHHC6, CTSL, GSDMD, MTMR6,
RFNG, CGRRF1, XPNPEP1, VWF, BAMBI, NME7, HMOX1, MAGEH1, FXYD7, CCDC51, ATG2A, DHRS7, DDX10, MXI1, CYP2A13, CTSB, GRN, APBB1, BBC3, CST4, TPCN1, WDR3, GNAI2, TAX1BP1, FBXL15,
ABCG2, WDR47, DOK4, BTNL8, DDB2, BCKDK, PADI1, CTR9, RPRM, MEGF8, KCTD5, TNFRSF21, GNB5, GPR137B, COBL, LSR, SLC5A1, C1QL1, PGK1, HPSE, CALCB, TCF15, AARS1, PSME1, H2BC5,
TMED10, MAFF, H1-2, KIFC3, RNFT1-DT, TERF2IP, AHR, ADGRD2, HSD17B10, ETV7, SPATA2L, TUBB6, NEFH, UNC93B1, UFD1, JARID2, ITGA5, SLC17A5, PTPN1, ARHGEF17, CTSC, FSCN1, GSTP1, CAPN5, SMYD3,
FER, SEMA6C, EBI3, PTAFR, C3AR1, TGFB3, PTK2, GET1, CRIM1, JADE2, PSMA5, SERPINB1, VMP1, GOLGB1, BEX2, KATNIP, NMU, DAG1, ANKZF1, PPP1R16B, FABP2, SPTBN4, OPTN, PCSK1N, RUNDC3A,
UNC13A, PTPRG, TEX11, ELAVL3, MAPK3, TRIB1, WDR44, GPR162, MBOAT7, BCR, SCGB1D1, MAPK8IP2, CTNNB1, IGFALS, CIAO2B, PROCR, TRADD, TSG101, POLH, ARL3, IFI6, EBF2, FKBP1B, FAM110D, RETN,
BCCIP, DYRK3, BMP4, PALS2, BCL2L1, BEST1, TIPARP, HDAC5, PLEC, CALM3, TNFSF9, ARHGEF2, RAMP2, SAA2, H2AC7, RABAC1, SNPH, TM9SF2, TLE6, ZNF16, SPSB1, CRK, TRIM62, TDRD7, TAF1,
FRMD4B, BAG3, DENND5B, LMBRD1, CCN2, IL15RA, MGAM, CSGALNACT2, SHC1, CA14, ASTN2, ARMCX4, GNS, CACNA2D1, USP9X, THSD7A, GABRE, CNPY4, RASL11B, YY1AP1, BDNF, OSTF1, RHOF, NPHS1, APH1B,
MLEC, TRNAU1AP, TMCO6, HSF4, SYF2, PCMT1, SCYL3, SCPEP1, OSR2, TUBB2B, OFD1, TMUB2, COPB2, TOX3, SNAPC2, MALT1, SALL2, ARHGAP9, ORMDL2, CRIPT, RIOK3, TRDMT1, ZNF646, CCL3L3, BCL3,
WIPI2, ARL4D, SPATA7, CYP11B2, TMCO1, VSX1, ACOT7, BCAR3, PIM2, FURIN, KIF1A, ERBB4, TARBP1, SARAF, MATN2, GPRC5C, CDC42SE1, RB1CC1

Decreased expression (387):
TLCD3A SLC5A6 ADI1 LSM6 RFC2 SPAG4 GNAS DCK TCERG1 ATF5 PSMG1 ICAM3 GLOD4 SUV39H1 RPIA PLEKHJ1 CHEK1 CD320 SLC35F2 CDK1 PCNA DERA PLK1 MELK TATDN2
SPAG7 STAP2 RPS4Y1 POLE2 NUP85 CCNB1 ECH1 KEAP1 DNAJA3 PGM1 SACM1L SOAT2 FAIM CCNA2 LDHD PHF2 DDX3Y SLC25A13 LRRC41 NFKBIA TCTN1 PLOD3 DNAJB1 TMEM109 NNT
UGDH LOC124907782 FOXM1 HADH COPS7A MYBL2 SCCPDH RBM15B PROS1 CDKN1B AURKB RRAGA MPDU1 PPP2R3C CASP7 CNDP2 HLA-DMA UBE2C HMGCS1 CPSF7 ASF1B DONSON POLE FANCG DTL
CAAP1 XRCC3 NCAPH SQOR SLC35B1 GTPBP8 LRIG1 MIS18BP1 CDCA8 AURKA TRAPPC3 C2CD2 PHKA1 CHAF1B CLK4 ISOC1 HGFAC BCL7B TRIB3 ITGAE HMGCR MCM6 MLH1 ACAA1 DCTD
DSN1 ABL1 NENF USP1 TACC3 UBA5 MCM5 MRPS15 TP53 RCC1L MOXD1 FBXO7 SMAD1 PPIE MRPL39 SLC20A1 KRCC1 QTRT1 SHMT1 MOK TEAD4 AP4M1 ZC2HC1C NUP210 CDC45
ATAD2 MAP7 E2F1 NCK2 HSPA6 ZBTB35 RELB GINS2 ANKRD44 MOCS2 MYO19 ACYP2 FXN UBE2G1 TSPAN6 MEPCE CDT1 CUL1 ACOT2 DCAF17 MARCKSL1 FCN2 GREM2 ACADS QTRT2
SCYL2 CDC7 CDK4 COL8A2 SCMH1 BUD23 MRPS16 UNG HACD1 COL9A2 NELFCD RFWD3 SOCS2 NUP62 SNRPA HSPH1 FANCA CDC6 TPM1 KLHL21 MED24 KCTD15 EXO1 CHAF1A TROAP
CASC3 TWSG1 SERPINF2 OTUD4 BIRC5 USP22 SERPINA4 TTC19 PIP4K2B CAPN15 RWDD2B CBFA2T3 MCM7 HMGN2 RBM14-RBM4 MAP2K4 PCBD1 TXNDC9 SERPINA7 OXA1L RRM1 CTBP1 ARL2BP CDC25B PILRB
CTPS1 CDC25A UGT2B17 PPWD1 DCPS KRT34 ATP4A GALE TTI1 LTN1 THAP7 AGO4 TOR1AIP1 CNNM3 USP39 ETS1 CPNE3 POLR2I ENTPD5 ZWINT ANKRD17 CASD1 SLCO1B3 GPER1 KRTAP1-1
PPP4R3A TK1 FIRRM DDAH1 DEPDC5 THOP1 NCBP3 SMARCA2 GNPDA1 AK6 DEPDC1 GYS2 DUT FAM193A C5 ZBED1 POLR1A AMPD1 TDP1 DNAH17 PADI2 RAD54L CEMIP2 TAF9B ST14
DNMT1 SYPL1 PCCB NLGN4Y MTA1 CERS1 HLA-DOB TIMCC FEN1 ATP5MF DNAJC9 DNA2 CCR8 QDPR GTF3C5 AFM RSRC2 ARFIP1 LMNB1 CYP2C19 SMC4 NXPE4 GYS1 BRCC3 SERHL2
GOT2 ZNF672 ZNF232 MSRA IGHMBP2 CDKN2AIP EPM2AIP1 MGST2 KLHL12 CRHBP GGA3 KCNMB1 RAD51 NEK3 PHF10 SENP6 ADGRA3 LRRC15 ARFGEF2 KAT5 IVD CX3CL1 HGD ADAMTS3 FASN
VAV3 KIF14 CDK7 POLA2 THYN1 NIPSNAP3B SERPINI2 CCNE1 ZNF510 ERBB2 PSMB6 ADTRP ARMC1 DNM1L MORC3 CADPS2 DENND4B DLAT HOXB13 HTATSF1 NDUFC1 USP9Y SNX5 TRIP13 GINS1
BLCAP SCUBE2 TOR1A SMG9 RAB11FIP2 FASTKD2 PFN1 GRHPR DNAJC11 MARCHF5 HMGB2 SEMA4C SPHK1 PARP1 PPP2R5E WNT3 NRIP1 HSPD1 BAZ1B CDK2AP1 THOC1 LRRC61 POLD3 TIMELESS MGA
ANKFY1 NAA15 UBXN4 USP11 ITIH1 PTPN3 CTDNEP1 PAXBP1 CLN6 LYRM1 UBE3B CLIC4 MC4R ITPRID2 FXYD3 GPR87 ZC3H14 EXOSC8 RABL6 HPD TERT MCM4 ELAC2 SREK1 RPS24
ASPSCR1 DUS1L YKT6 ARHGEF38 CLDN16 NFYB DHFR AGK TIA1 LOC102724594 NACA ZNF37A
